CPC014 MCF7 6H-s1205-10.0
Homo sapiens, Enrichr library LINCS L1000 Chem Pert

Set type: genes differentially expressed after treatment with a drug or compound
Resource: https://clue.io/

Up-regulated or higher (114):
- ACSBG1 (acyl-CoA synthetase bubblegum family member 1)
- ADAM17 (ADAM metallopeptidase domain 17)
- ADSL (adenylosuccinate lyase)
- AGER (advanced glycosylation end-product specific receptor)
- AMHR2 (anti-Mullerian hormone receptor type 2)
- ANGEL2 (angel homolog 2)
- ANGPT2 (angiopoietin 2)
- ANK2 (ankyrin 2)
- ANXA2P2 (annexin A2 pseudogene 2)
- APOA1 (apolipoprotein A1)
- APOC4 (apolipoprotein C4)
- APOE (apolipoprotein E)
- ASAP2 (ArfGAP with SH3 domain, ankyrin repeat and PH domain 2)
- ASCC1 (activating signal cointegrator 1 complex subunit 1)
- ASS1 (argininosuccinate synthase 1)
- ATP5PO (ATP synthase peripheral stalk subunit OSCP)
- ATP6V0A1 (ATPase H+ transporting V0 subunit a1)
- B9D2 (B9 domain containing 2)
- BABAM2 (BRISC and BRCA1 A complex member 2)
- BCLAF1 (BCL2 associated transcription factor 1)
- BRD4 (bromodomain containing 4)
- C2CD2L (C2CD2 like)
- CCDC81 (coiled-coil domain containing 81)
- CD164 (CD164 molecule)
- CD3E (CD3 epsilon subunit of T-cell receptor complex)
- CDH2 (cadherin 2)
- CDIP1 (cell death inducing p53 target 1)
- CDK5RAP3 (CDK5 regulatory subunit associated protein 3)
- CHMP7 (charged multivesicular body protein 7)
- CLOCK (clock circadian regulator)
- COCH (cochlin)
- COLGALT2 (collagen beta(1-O)galactosyltransferase 2)
- COPE (coat protein complex I subunit epsilon)
- COPZ1 (coat protein complex I subunit zeta 1)
- CPNE6 (copine 6)
- CPSF7 (cleavage and polyadenylation specific factor 7)
- CRAT (carnitine O-acetyltransferase)
- DGCR6L (DiGeorge syndrome critical region gene 6 like)
- DICER1 (dicer 1, ribonuclease III)
- DKFZP434A062 (uncharacterized LOC26102)
- DMAC2 (distal membrane arm assembly component 2)
- DOCK6 (dedicator of cytokinesis 6)
- DOCK9 (dedicator of cytokinesis 9)
- DPT (dermatopontin)
- DTX2 (deltex E3 ubiquitin ligase 2)
- ECPAS (Ecm29 proteasome adaptor and scaffold)
- EFHD1 (EF-hand domain family member D1)
- EID1 (EP300 interacting inhibitor of differentiation 1)
- EIF4G2 (eukaryotic translation initiation factor 4 gamma 2)
- ELK3 (ETS transcription factor ELK3)
- ERAL1 (Era like 12S mitochondrial rRNA chaperone 1)
- F3 (coagulation factor III, tissue factor)
- FGF18 (fibroblast growth factor 18)
- GAS8-AS1 (GAS8 antisense RNA 1)
- GJB5 (gap junction protein beta 5)
- GNAO1 (G protein subunit alpha o1)
- GPR85 (G protein-coupled receptor 85)
- GPRASP3 (G protein-coupled receptor associated sorting protein family member 3)
- GRIN2A (glutamate ionotropic receptor NMDA type subunit 2A)
- GZMK (granzyme K)
- HAX1 (HCLS1 associated protein X-1)
- HBB (hemoglobin subunit beta)
- HLA-G (major histocompatibility complex, class I, G)
- HNRNPA3 (heterogeneous nuclear ribonucleoprotein A3)
- HSPA1L (heat shock protein family A (Hsp70) member 1 like)
- IDH3G (isocitrate dehydrogenase (NAD(+)) 3 non-catalytic subunit gamma)
- IER3IP1 (immediate early response 3 interacting protein 1)
- IFNGR1 (interferon gamma receptor 1)
- IFNW1 (interferon omega 1)
- IGF2R (insulin like growth factor 2 receptor)
- IGFALS (insulin like growth factor binding protein acid labile subunit)
- IGFBP6 (insulin like growth factor binding protein 6)
- IL22RA1 (interleukin 22 receptor subunit alpha 1)
- IQCC (IQ motif containing C)
- JUN (Jun proto-oncogene, AP-1 transcription factor subunit)
- KCNA3 (potassium voltage-gated channel subfamily A member 3)
- KCNQ1 (potassium voltage-gated channel subfamily Q member 1)
- KDM4A (lysine demethylase 4A)
- KIAA0319L (KIAA0319 like)
- KNL1 (kinetochore scaffold 1)
- LBP (lipopolysaccharide binding protein)
- LIG3 (DNA ligase 3)
- LINC00574 (long independently transcribed non-coding RNA 574)
- LOX (lysyl oxidase)
- LYST (lysosomal trafficking regulator)
- MLNR (motilin receptor)
- NEU2 (neuraminidase 2)
- NOS2 (nitric oxide synthase 2)
- NOTCH2 (notch receptor 2)
- NPR2 (natriuretic peptide receptor 2)
- NR3C1 (nuclear receptor subfamily 3 group C member 1)
- NR3C2 (nuclear receptor subfamily 3 group C member 2)
- NRF1 (nuclear respiratory factor 1)
- OSBPL1A (oxysterol binding protein like 1A)
- P2RY2 (purinergic receptor P2Y2)
- PHC1 (polyhomeotic homolog 1)
- PPP2R5D (protein phosphatase 2 regulatory subunit B'delta)
- PROM1 (prominin 1)
- PRPF18 (pre-mRNA processing factor 18)
- PTMA (prothymosin alpha)
- PTPRC (protein tyrosine phosphatase receptor type C)
- PYGL (glycogen phosphorylase L)
- RADX (RPA1 related single stranded DNA binding protein, X-linked)
- RGS9 (regulator of G protein signaling 9)
- SEC61B (SEC61 translocon subunit beta)
- SLC39A4 (solute carrier family 39 member 4)
- TAF1D (TATA-box binding protein associated factor, RNA polymerase I subunit D)
- TGFB2 (transforming growth factor beta 2)
- TGM2 (transglutaminase 2)
- TIPARP (TCDD inducible poly(ADP-ribose) polymerase)
- TMEM156 (transmembrane protein 156)
- TP53AIP1 (tumor protein p53 regulated apoptosis inducing protein 1)
- TSSK2 (testis specific serine kinase 2)
- ZNF512B (zinc finger protein 512B)

Down-regulated or lower (291):
ABCA5, ABCD2, ABCF1, ABLIM1, ACAA1, ACAT1, ACTN2, ADAM11, ADAM22, ADAMTS7, ADCK2, ADCY10, ADH5, ADSL, AGK, AGRP, AKAP13, AKR1C3, AKT3, ALDOC, AMACR, AMDHD2, ANGPTL2, ANKRD10, ANKRD27,
ANKRD36BP2, ANO2, ANPEP, ANXA5, AOC4P, APLP2, APOM, AQP1, AQP3, AQP4, ARG2, ARHGAP12, ARHGAP25, ARHGAP32, ARHGAP44, ARID3B, ARID4B, ARID5B, ARIH2, ARL4D, ARPC2, ARSL, ASB1, ASMT, ATG9A,
ATP2A3, ATP2C1, ATP8B4, ATP9A, ATXN8OS, AUH, AVPR1A, B3GALNT1, B4GALT1, BABAM2, BAD, BASP1, BBS9, BIN3-IT1, BMAL2, BNIP3L, CACNA1I, CACNB3, CALU, CAPRIN1, CARMIL1, CASP10, CAT, CBR3, CCDC9,
CCDC93, CCN2, CCNT2, CCR2, CCT8, CD163, CD180, CD2BP2, CD3G, CD4, CD6, CD63, CD84, CD86, CDH1, CDKN1C, CHD3, CHD7, CHI3L1, CHRNA5, CIITA, CKB, CNIH1, COL10A1, COL19A1,
COL4A6, COL5A1, COL8A1, COL9A2, COPS7A, COPZ2, CPD, CPSF1, CREBBP, CREBZF, CSF3, CSH1, CSNK2A1, CTF1, CTRL, CTTN, CYB5A, CYLD, CYP20A1, CYP27B1, CYP7B1, DAP, DAXX, DCAF8, DCLK2,
DDX19A, DECR1, DHRS2, DHX34, DICER1, DLEU1, DLGAP2, DMAC2L, DNAJA3, DNAJA4, DNALI1, DOK5, DPYSL3, DRAM1, DSCR4, DUS2, DVL3, ECH1, EDA, EDNRB, EED, EEF1D, EGFR, EIF2B1, EIF3M,
EIF4A1, ELAC1, ELF5, ELMO1, EPO, ESR1, EXO5, FAM13A, FAM149B1, FAM162A, FBXL12, FBXO9, FCGBP, FFAR3, FGFR2, FKBP4, FKBPL, FKSG49, FLNB, FLT3LG, FMNL1, FN1, FOXC2, FOXH1, FTCD,
FUBP3, FUT3, FUT7, G3BP1, GABRA5, GALNT7, GGA1, GGTLC2, GHITM, GINS3, GJB1, GJC2, GK, GNA12, GNAL, GNG11, GNPDA1, GOLGA2, GPR31, GPX7, GSK3A, GTF2A1, GTF3C5, GUCA1A, HAND2,
HEBP1, HEG1, HGF, HHEX, HIF1AN, HLA-B, HLA-C, HLA-E, HLA-G, HLF, HLTF, HOXB7, HROB, HS3ST1, HSP90AB1, HSPH1, HTATSF1, ICAM3, IGHM, IPO13, ITPR1, JADE2, JMJD6, KCNH1, KHDC4,
KIF14, KIF5C, KLF9, KLHL21, LIPA, LPGAT1, LRP10, MELK, METRN, MNAT1, MYRF, NALF2, NNT, NOTCH1, NUSAP1, OPLAH, OXA1L, PAX8, PCM1, PFKL, PHGDH, PLAAT1, PLP1, PLSCR2, PLSCR4,
PLXNA1, PPP1R14B, PRB1, PSMC6, PTK2B, PTPRK, RAB3GAP1, RAC2, RFX1, RGS5, RHOV, RPL18, RPN1, RXYLT1, SESN1, SLC22A1, SLC29A1, SLC35A1, SLC3A2, SMNDC1, SORBS3, SOX11, SPAG7, SSTR3, STAT1,
STAT3, STAT5B, TASOR2, TIMP2, TMCO1, TMEM109, TMEM97, TNFRSF4, TOMM70, TP53BP1, TRMT5, TSR3, USP14, WASHC5, ZNF586, ZXDB
